BRD-K98143437_SB-239063_PC3_24_h_3.33_um
Homo sapiens, Harmonizome dataset LINCS L1000 CMAP Signatures of Differentially Expressed Genes for Small Molecules

Set type: small molecule perturbation
Association: gene-small molecule associations by differential expression of gene following small molecule perturbation
Measurement: gene expression by L1000 assay

Increased expression (39):
1060P11.3, AKAP12, C6orf62, CA2, CADM1, CCND2, CD24, CD36, COL9A3, DCLK1, DMD, DNAJB6, F2RL1, FABP7, FCGBP, FGFR3, FHL1, FOLR1, FST, GAS2, GNAI1, IFRD2, IGF1, INHBB, KLK5,
PAICS, PECR, PEG10, PHLDA1, PON3, RAB4A, RPS11, SORBS1, SORBS3, SRPX, TFAP2A, TRAK2, VDAC1, YWHAE

Decreased expression (34):
- ALOX5 (arachidonate 5-lipoxygenase)
- ALOX5AP (arachidonate 5-lipoxygenase activating protein)
- BHLHE41 (basic helix-loop-helix family member e41)
- CBR3 (carbonyl reductase 3)
- CCL5 (C-C motif chemokine ligand 5)
- CITED2 (Cbp/p300 interacting transactivator with ED-rich tail 2)
- COL10A1 (collagen type X alpha 1 chain)
- CYP1B1 (cytochrome P450 family 1 subfamily B member 1)
- EVI2B (ecotropic viral integration site 2B)
- GAS1 (growth arrest specific 1)
- GDF15 (growth differentiation factor 15)
- GOLGA8A (golgin A8 family member A)
- HLA-DQA1 (major histocompatibility complex, class II, DQ alpha 1)
- HNMT (histamine N-methyltransferase)
- HOXB7 (homeobox B7)
- IFNGR1 (interferon gamma receptor 1)
- IGL (immunoglobulin lambda locus)
- INSR (insulin receptor)
- ITFG1 (integrin alpha FG-GAP repeat containing 1)
- JCHAIN (joining chain of multimeric IgA and IgM)
- KRT17 (keratin 17)
- KRT18 (keratin 18)
- LIMCH1 (LIM and calponin homology domains 1)
- MMP11 (matrix metallopeptidase 11)
- MMP12 (matrix metallopeptidase 12)
- PAK1 (p21 (RAC1) activated kinase 1)
- PENK (proenkephalin)
- S100A9 (S100 calcium binding protein A9)
- SOD2 (superoxide dismutase 2)
- SOX11 (SRY-box transcription factor 11)
- SULF1 (sulfatase 1)
- TGM2 (transglutaminase 2)
- TNFAIP6 (TNF alpha induced protein 6)
- WNT5A (Wnt family member 5A)
